# MCF7 TOFACITINIB 10NM 24H

Organism: Homo sapiens
Source: Enrichr library Sciplex Drug Perturbation Signatures 2025
Set type: genes differentially expressed after treatment with a drug or compound
Resource: https://jaspar.elixir.no/

Up-regulated or higher (499):
H2AC6, MLPH, BMPR1A, DNAJB6, TMEM64, MACO1, LRCH3, PIK3C3, BCAR1, AFF1, TAF3, SLC39A6, LRP1B, KMT2C, PICALM, SYNE2, EXOC6B, SHROOM3, SPNS1, RASGEF1B, ZNF148, HECW2, PARD3B, CLIC4, RMDN1,
AZIN1, MACROD2, KDM6A, NR4A2, EXOC6, FLNB, SLC25A24, RSF1, FREM2, RTF1, EMC3, HEATR5A, XIAP, MAST4, HMGCS1, GNB1, THOC2, USP43, PHLDA2, RAD9A, UBR3, DDX17, RASSF8, RTN4, ZNF75D,
UBE3C, PIK3CA, ATXN1, UBE2Q2, TSG101, PGR, MIA3, RPRD1A, TENT2, PIK3R4, NPAS3, OSBPL9, EIPR1, SUGP2, TNPO1, MED6, ADRM1, ABHD17C, ANKS1B, LRRFIP2, MYO5C, RAB3GAP1, BLTP1, JMJD1C, PHLPP1,
NETO2, DSCAM, UBN1, PPP1R13B, SAMD8, FNDC3A, DSPP, ERGIC2, NF1, UBA52, STXBP5, PREX1, EPHA6, EFR3A, NXNL2, WNK2, GPX4, HIP1, ST6GALNAC2, EFCAB14, PUS7, NRIP1, CDC14A, DHX57, PAN3,
PHC3, USP32, RNF115, NEK1, USP42, PIGN, ZNF609, GPRC5A, PACS1, TIMM9, RCOR1, SLC2A13, FGD4, ELP2, SETD2, CTBP2, TAOK3, NRF1, UBE2R2, VDAC2, CAMK2D, NACC1, KANK2, NRG3, PLXDC2,
SIAH2, PRPF8, PIK3C2B, SP3, TPM1, ACTN1, HERC4, MAN1A1, PXDN, ADARB1, KRT19, CHD4, PTPN1, PRLR, HOMER1, TNRC6C, THRB, SLC37A1, CCSER1, R3HDM2, WDR26, NPC1, PDPR, ZMYND8, REV3L,
AGPAT5, CNOT11, CAB39, DNAJC3, GRHL2, GSK3B, MYO1E, PRMT1, ELOVL5, ALCAM, ACTR3, DLC1, ZHX3, RAB31, TBC1D9, PLCXD3, LNX1, LTBP1, RBM47, ARID4B, DCDC2, MIDEAS, MAP3K3, UBAP1, RRBP1,
PAWR, ZFR, EPG5, IL6ST, DRAP1, CASP8AP2, VPS13B, THSD4, TRIO, CHFR, LAMA5, TOP2A, CTNND2, ZFP36L1, GATAD2B, SLC24A3, SLC25A25, PRKAR2A, MGAT5, COP1, PDCD6IP, POMT1, ABHD12, SLC25A2, RC3H1,
XBP1, FDPS, SREBF2, AGTPBP1, ZFYVE1, ILKAP, SYTL4, EIF4G3, CAPN8, SAP30BP, SOS1, NCOR2, BASP1, PPM1L, KCTD13, PCDH10, RAB14, MDM2, DCAF6, SLC35D1, ABI2, PCLO, DOP1B, ARID2, AMBRA1,
TANK, DDX10, DEPTOR, KRT8, GLI3, BMAL2, PRKAA1, LMBR1, EMSY, TOP6BL, XPO1, TRIM37, QRICH1, LITAF, CASZ1, MYOF, MAGI3, STARD13, PPP2R2D, TMEM165, MALRD1, SPG21, SLC25A13, THRAP3, ADCY9,
MTMR3, RERE, SFXN1, WWOX, UBE2H, DDB1, GON4L, SLC39A11, TRPS1, ERO1A, EGFR, SRSF4, PSMD1, FBP1, THEM6, ZMYM2, SIPA1L3, BAZ2A, TSC2, COL12A1, FBH1, CLIP1, CAB39L, COG4, ABCC5,
AREG, TSPAN12, DNMBP, TRPC4AP, TXN2, SRGAP1, STRN3, AP5S1, CRADD, ENO1, BAZ2B, ETFA, TMEM41B, GOLM2, UBL4A, HM13, ERBB4, PLD3, BRD2, ARID4A, KLHDC10, MAP4K3, LRRFIP1, LONRF2, ZNF804B,
NHSL1, CDK13, YME1L1, PRKAG2, ATP5F1B, TBC1D12, PREPL, HDGF, EMP2, FERMT2, ERBIN, TOP2B, CNOT8, PDS5B, XPR1, EIF2AK4, PPP6R3, RHPN2, GNGT1, AHCYL1, HOOK2, NBEA, PHF14, CADM1, DEGS1,
CNKSR3, RGS6, VEZT, RABEP1, BCL2, TOB1, SH3BP5, RICTOR, CCDC6, PARD6B, SORCS1, ZNF367, SPIDR, GREB1L, DSTN, FLII, IER2, SMURF1, ARF1, IGFBP5, TMPRSS4, PLCB4, ADAM10, OSBP2, RBM6,
SETD5, PTPN12, PKM, ITPKC, OAZ1, CEMIP2, TET3, CHST15, DLGAP3, SPOPL, KRT18, CEPT1, BICDL1, ZMYM4, KDM4B, GTF2IRD2B, PARD3, SUPT6H, ZSWIM8, NTN1, TRERF1, TDRD3, TOM1L2, DLG5, NR5A2,
CENPP, CERS2, ARF4, GREB1, ARHGAP24, ABCA5, GIGYF2, SFXN2, ZNF516, SGMS1, NOTCH3, ARHGAP44, TPM4, DTNB, ABHD2, NRCAM, NFAT5, GPC6, TSC22D1, PPFIA1, UBE2E3, HDGFL3, PPM1A, COBLL1, ST3GAL1,
FN1, HMCN1, THAP6, ZNRF1, RAP1B, MESD, CALCR, SLMAP, UBE2K, SLC4A2, ETNK1, SENP5, SPTSSB, HSPA8, YWHAQ, ADIPOR2, CCAR1, HSPA9, TMEM248, ADAMTS19, ZNF346, UGDH, TMEM150C, SCFD1, ARID1A,
DNAJC13, ZNF83, WAC, KDM5B, PTPN13, RET, ESR1, WDFY3, MYL6, DTNBP1, PHTF2, SQLE, CLNS1A, TYW1B, FNBP4, TPD52L1, MDGA2, TSC22D2, SPATA2L, HERC3, AK3, ATXN2, ABCA12, SLC12A2, AHCYL2,
FAM177A1, PCM1, CAND1, PIGX, AFDN, SNX14, SMAD3, ABL1, CXXC5, ZBTB46, EIF2AK3, SPRED2, SH3D19, PRDM10, USP34, DDHD1, STPG2, FBXW11, CAMKMT, NIBAN2, SPPL2A, EEIG1, WWP1, CREB1, MRTFB,
GLCCI1, GPR137C, PIK3R1, RNF19A, CTNNA3, ATP1B1, SNX29, SLC30A5, STXBP1, TFDP2, NPLOC4, SLC4A7, RAB33B, LRPAP1, TAF15, SEMA3C, VMP1, SPIRE1, BARD1, FCHSD2, PROC, SEC23IP, MAPK9, TMED10

Down-regulated or lower (497):
ABL2, ACAP2, ACTG1, ADAM17, ADAR, ADGRG6, ADGRV1, ADNP, AFF4, AGAP1, AGO3, AGR2, AHCTF1, AK1, AKAP1, AKAP11, ALG8, ALMS1, ANK3, ANKRD13C, ANKRD50, ANP32B, AP1G1, AP1M2, AP2S1,
APBB2, APOD, APP, APPBP2, APRT, ARID3A, ARID5B, ARNT2, ASCC2, ASCC3, ASH1L, ASPM, ATL2, ATP2B4, ATP8B1, ATP9A, AVL9, BCAS3, BCL2L11, BMP7, BMPR1B, BMPR2, BOD1L1, BPTF, BRI3BP,
BRIP1, BRK1, BRWD1, BTN3A3, BTRC, CA12, CACNG4, CALM2, CALR, CAMK1D, CANX, CAPNS1, CCDC47, CCDC57, CCDC7, CCNI, CCT3, CCT7, CD24, CD81, CDC123, CDK6, CDYL, CELF1, CELSR2,
CEP95, CFAP44, CHD6, CHURC1, CLASP1, CLDN4, CLDN7, CLN6, CLTA, CLTC, CLU, CMSS1, CNOT10, CORO1B, COX8A, CPNE3, CRTC3, CSDE1, CSE1L, CUL1, CUX1, CYP1B1, CYP20A1, DAG1, DCAF7,
DDX42, DDX6, DENND1A, DENR, DFFA, DGKH, DHRS7B, DIAPH2, DIDO1, DLGAP5, DNAJB1, DNAJC22, DNAJC5, DSTYK, DTNA, DYNC1H1, EEF1A1, EEF1A2, EEF1B2, EEF1D, EIF2AK2, EIF2S1, EIF3A, EIF3H, EIF4G1,
EIF5, ELK4, EMCN, ENOSF1, EPHA4, EPN2, EPRS1, EPS8, ERGIC1, ESRP1, EVPL, EXOC4, EXT1, EYA2, FAM168A, FANCC, FARSB, FBXL17, FBXO11, FGF13, FLNA, FNBP1, FNDC3B, FOXK1, FOXP1,
FUS, FXYD3, GAPDH, GDI2, GFRA1, GGA2, GLG1, GLYR1, GNA12, GNA14, GPATCH8, GPHRA, GRB2, GSE1, GTF2IRD1, GTF3C2, H1-10, H2AJ, H2AZ1, H3-3B, HACD3, HARS1, HCFC1, HDLBP, HEATR1,
HECTD1, HECTD4, HELZ2, HIF1A, HNRNPA1, HNRNPA2B1, HNRNPF, HNRNPR, HNRNPUL1, HSDL2, HSP90AA1, HSP90AB1, HSPB1, HSPD1, IFI27, IFI6, IGF1R, IGFBP4, INPP4B, INSR, IPO5, IQCE, IQGAP1, IRS1, ISG15,
ITFG1, ITGB1, ITGB4, ITM2B, ITPK1, IWS1, JARID2, JPT2, KARS1, KAZN, KCNK6, KIAA0319L, KIAA1671, KIDINS220, KIF14, KIF4A, KIF5B, KLHL22, KLHL5, KMT2A, KPNA2, KPNA6, KRCC1, KRT80, KYNU,
LAPTM4A, LAPTM4B, LGALS3BP, LIN7A, LMAN2, LNPEP, LOC112694756, LRIF1, LRSAM1, M6PR, MAGED2, MAML3, MAN1A2, MAP3K20, MAP3K5, MAP3K7, MAPK6, MARCHF6, MASTL, MAU2, MBTPS1, MCM6, MED12L, MED13L, MEPCE,
MICAL3, MLF2, MON2, MREG, MRPS27, MRTFA, MTA3, MTHFD1L, MTSS1, MUC1, MUSK, MYO5A, MZT2B, NAALADL2, NCOA2, NCOA3, NDUFAF2, NEBL, NHERF1, NHP2, NIPBL, NMD3, NOS1AP, NRP1, NSD2,
NSMCE2, NUCKS1, NUP160, NUP214, ODR4, OGA, P4HB, PABPC1, PACS2, PAICS, PARP14, PBX3, PCBP2, PCBP3, PCDH7, PCDHB16, PCNX4, PCYT1A, PDE8A, PDS5A, PERP, PGRMC1, PHB2, PHGDH, PHIP,
PIEZO1, PIGL, PIK3CB, PIKFYVE, PKN2, PLCB1, PLK2, PLXNA4, PMEPA1, PMP22, PNPT1, POLR2L, POTEF, PPA2, PPDPF, PPIB, PPP1R12A, PPP2R5C, PRKAG1, PRKCA, PRKCI, PRKD2, PRKDC, PRKRIP1, PRR11,
PRRC2B, PRSS23, PSMA5, PTGFRN, PTPRA, PTRH2, QSER1, RAB22A, RAB2A, RABEPK, RABGAP1L, RACK1, RANBP17, RAPGEF1, RBM25, RBM39, RBPMS, RFC3, RGS17, RHOBTB3, RIGI, RNF130, RNF149, RNF213, RPL12,
RPL13A, RPL15, RPL18, RPL23A, RPL27A, RPL28, RPL30, RPL32, RPL34, RPL37, RPL37A, RPL38, RPLP0, RPLP1, RPLP2, RPS12, RPS14, RPS16, RPS2, RPS21, RPS24, RPS27, RPS29, RPS5, RPS6,
RPS6KA5, RPS8, RPTOR, RREB1, RRP1B, RSL24D1, RSRC1, S100A10, SAMD4A, SDK1, SELENOS, SEMA4B, SERPINA2, SERPINA3, SETX, SFMBT2, SFPQ, SHANK2, SIL1, SIPA1L1, SKA2, SLC1A5, SLC25A5, SLC38A1, SLC7A2,
SLC9A7, SLC9A8, SLF2, SMARCC2, SMIM14, SMURF2, SMYD3, SND1, SNRNP200, SNRPA, SNX8, SOX4, SPAG9, SPPL3, SPTAN1, SPTBN1, SRGAP2B, SRRM1, STAT1, STAU1, STC1, STK24, STRBP, STRN, SULF2,
SUPT16H, SYCP2, SYTL2, TANC2, TAOK1, TAPBP, TAX1BP1, TBL1X, TBL1XR1, TCERG1, TET2, TFF1, TGOLN2, THADA, TIAL1, TLK1, TMED9, TMEM120B, TMEM131L, TMEM164, TMEM205, TMSB10, TMSB4X, TOP1, TOPBP1,
TOR1B, TPD52, TPT1, TRA2A, TRAP1, TRIM25, TRIM33, TRIP11, TRMT112, TRPM7, TTC28, TTC3, TUBA1B, TUBB, U2SURP, UBAP2L, UBC, UBE2G1, UBE2Z, UBE4A, UBL3, UBTF, URI1, USP14, USP36,
USP37, USP8, UVRAG, VDAC1, VKORC1, VPS13A, VPS13C, VSIG10, WARS1, WDR20, WDR82, WWTR1, XPOT, YWHAB, YWHAE, ZC3HAV1, ZDHHC20, ZFHX3, ZFP36L2, ZMYM5, ZNF217, ZNF592
